Organism: Mus musculus
Source: Enrichr library Gene Perturbations from GEO
Set type: genes differentially expressed after knockdown, knockout, mutation or overexpression of the named gene
Resource: http://www.ncbi.nlm.nih.gov/geo/

Up-regulated or higher (268):
Abracl, Ackr4, Aco2, Acrv1, Acta1, Acta2, Actg2, Actl6a, Actn2, Actn4, Adam11, Adam19, Adss1, Ak1, Akr1a1, Anapc5, Ank1, Ankrd1, Ap5s1, Arf5, Atg5lrt, Atp5po, Atp6v0b, AU040320, BC094435,
Becn1, Bgn, Bpifb1, C78444, C79130, Ca6, Capzb, Ccn2, Ccnd2, Cd63, Cdc45, Cdkn1a, Cebpb, Cfl1, Ckb, Clic4, Cog6, Col15a1, Col1a1, Col3a1, Col4a1, Col4a2, Col5a2, Col6a2, Col6a3,
Col8a1, Cops9, Cox17, Cox8b, Crct1, Crip1, Crx, Cryab, Cst7, Ctsd, Cyct, Cyp1a2, Dcn, Dctn3, Des, Dmpk, Dnajc11, Dstn, Dtnb, Dynll2, Eef1a1, Eef1a2, Eef2, Emp1, Eno1b,
Eno3, Ephb3, Epo, Erdr1x, Erh, Esr2, Faah, Fam162a, Fgf18, Foxd3, Foxl1, Fstl1, Gabarap, Git1, Glns-ps1, Glrx, Glul, Gm10845, Gm20362, Gm2897, Gnai2, Gnas, Gpd1, Gpr15lg, Gps1,
Gpx3, Grb7, Gsn, Gsto1, Gtf2h1, Gucy2c, Guk1, Gyg1, H19, H2ac6, H2af-ps2, H2az1, H2bc4, H3c14, Hba-a1, Hba-ps3, Hbb-b1, Hbb-b2, Hbb-y, Hmgcs2, Hnrnpa2b1, Hsp90ab1, Hspa8, Dap, Ier3,
Igf1r, Ighd, Il13, Impa2, Inpp5a, Jund, Mpp1, Klf2, Kmt5a, Lamp1, Laptm4b, Ldhb, Lgals1, Loxl1, Lsm7, Lsp1, Ltbp4, Lum, Ly6h, Mb, Mdh2, Meox1, Mfge8, Mgp, Mrpl52,
Mrps18a, Msrb1, Mt2, Mtch1, Mybpc3, Myl1, Myl12a, Myl2, Myl9, Ndrg4, Neurog3, Nfu1, Nme3, Nomo1, Nppa, Nppb, Oxct1, Pam, Pcna, Pcp4l1, Pdha2, Perp, Pgk1, Phldb2, Phxr4,
Pkdcc, Plp2, Polr2a, Polr2l, Postn, Ppa1, Ppia, Prelid1, Prkar1a, Psapl1, Ptgds, Rack1, Ramp2, Ran, Rbm38, Rbm42, Rbp1, Rcan1, Recql5, Rfng, Rfpl4, Rgcc, Rhob, Rhoc, Rnf10,
Rorc, Rpia, Rpl22l1, Rpl3, Rpl41, Rps2, Rps24, Rsph3b, Rtn4, Samd10, Sem1, Septin2, Serpinh1, Sftpd, Sh2d1b1, Slc12a7, Slc22a12, Slc26a2, Snrp1c-ps2, Socs2, Sowaha, Sparc, Sprr1b, Sprr2g, Sprr2j-ps,
Sptan1, Sptbn1, Srsf6, Sspn, Sst, Stmn1, Stra6, Stx2, Syngr1, Syngr4, Tagln2, Timm8b, Timp3, Tlr7, Tmed4, Tmsb10, Tmsb4x, Tnnc1, Tnni1, Tomm5, Tpt1, Trim46, Trim47, Tsc22d1, Tspan9,
Tuba1b, Tuba1c, Tubb2a, Tubb3, Txn1, Ubb, Ugp2, Umod, Vps29, Wbp1, Wfdc18, Wls, Wwtr1, Xirp1, Ybx1, Ybx2, Yju2, Ywhab

Down-regulated or lower (332):
2510022D24Rik 2900097C17RIK AA408396 AA416453 Abcd3 Ablim1 Acaa2 Acadl Acadm Acot13 Acsl1 Actg1 Adcy2 Adcy3 Adk Agpat3 AI314180 Aifm1 Ank Ap4s1 Aqp4 Arhgdig Arl10 Art1 Art3
Atad1 Atp1a2 Atp2a2 Atp5f1c Atp5f1d Atp5f1e Atp5k-ps1 Atp5pb Atp5pf Rad54l BC004004 Bmp7 Ca4 Calu Casq1 Cavin2 Cdh2 Cdk16 Cfap68 Chchd3 Chd1l Cldn7 Clip1 Comt Coq7
Coq9 Corin Cox4i1 Cox6a1 Cox6a2 Cox7a1 Cox7a2 Cox7b Cox7c Coxfa4 Cpe Cpt2 Crat Crip2 Csf2 Csrp3 Scp2 Cxcl12 Cyb5a D11Ertd326e D17892 D1Ertd259e Dazap2 Dctn6 Decr1
Dlst Dscaml1 Dusp1 Ech1 Echs1 Eci1 Eci2 Eef1d Egfbp2 Elob Elof1 Epb41l1 Ephx2 Erbb4 Esd Esx1 Etfa Etfb Etfdh Fastk Fermt2 Fgf1 Fgf10 Fh1 Fhl2
Fhod3 Fkbp4 Fmc1 Foxb2 Fxyd1 Gart Gdpd3 Ginm1 Gja1 Glrx3 Cycs Gm10221 Gm15772 GM19491 GM19558 Gm4354 Gm9292 Gng5 Gnmt Gpam Gpc1 Grap2 Grcc10 Gstz1 H2-M1
Hadh Hadhb Hcfc1r1 Hcn2 Hint1 Hnrnpu Homer2 Hrc Hsp90b1 Hspa5 Hspa9 Hspb2 Hspe1 Idh3g Ifngr2 Ift81 Igk-V1 Il10rb Isca1 Ivns1abp Kcna7 Kcne5 Kdelr1 Kdg4 Kif1c
Kif5c Klf1 Klk1b16 Laptm4a Lclat1 Lgals4 Lhcgr Limch1 Lmo7 Lpl Ly6e Map1lc3a Marchf6 Mdk Mgst3 Micos13 Mlf1 Morf4l1 Mrpl12 Mrpl18 Mrpl23 Mrpl48 Mrpl51 Mrpl58 Mrps28
Mrps5 Msh5 Mx1 Mycl Myh14 Myh6 Myh8 Myl4 Myl7 Myom1 Myom2 Naa38 Nav2 Naxe Ndrg2 Ndufa13 Ndufa2 Ndufa3 Ndufa5 Ndufa6 Ndufa8 Ndufa9 Ndufab1 Ndufb10 Ndufb11
Ndufb2 Ndufb3 Ndufb7 Ndufb8 Ndufb9 Ndufc1 Ndufs1 Ndufs2 Ndufs3 Ndufs5 Ndufs6 Ndufv1 Ndufv2 Ndufv3 Nfix Nnt Nop53 Npc1 Nr4a1 Nsmce1 Nudt4 Oaz1-ps Ogdh Ogn Paip2
Pde4dip Pdha1 Pdk4 Pfkm Pgm2 Phb2 Phpt1 Phyh Pkig Plcb3 Pnrc1 Pnrc2 Polr2m Ppp2r5a Prdx3 Psmb2 Psmc6 Ptma Pygb Qki Rabac1 Ranbp10 Rbbp7 Rex1bd Rflnb
Rgs2 Romo1 Rpl10 Rpl14 Rpl7 Rpl7a Rpl8 Rps16-ps2 Rps17 Rps23 Rps6 Rps7 Rrad Rtn2 Ryr2 Samm50 Schip1 Sdhb Sdhc Sdhd Sebox Sema5b Sgca Sgcg Sh3bgr
Sh3bp1 Sirt1 Six6 Slc1a5 Slc25a11 Slc25a20 Slc25a4 Slc25a5 Slc44a2 Slc48a1 Slc4a3 Sod2 Sorbs1 Spag7 Spop Sstr3 Stard7 Stmp1 Syt6 Tcea3 Tff1 Tff3 Timm17a Timm23 Tmed10
Tmx1 Tnni3 Tnnt2 Tpi1 Tradd Trav9d-3 Tuba4a Twf1 Txn2 Txnip Tyms-ps U2af1l4 Ubc Ube2e3 Ubl3 Ubl5 Uqcc2 Uqcr10 Uqcr11 Uqcrb Uqcrc1 Uqcrc2 Uqcrh Uqcrq Usp2
Vdac2 Vdac3 Vegfb Vrk3 Vtn Zbtb20 Zfp46

Set: Mnat1 Deficiency - Ablation mouse GSE6662 sample 716
Study: GSE6662
